Organism: Homo sapiens
Source: Harmonizome dataset CMAP Signatures of Differentially Expressed Genes for Small Molecules
Set type: small molecule perturbation
Association: gene-small molecule associations by differential expression of gene following small molecule perturbation
Measurement: gene expression by microarray

Increased expression (100):
- SIGMAR1 (sigma receptor chaperone 1)
- LOXL2 (lysyl oxidase like 2)
- SNAPC2 (small nuclear RNA activating complex polypeptide 2)
- DDN (dendrin)
- H2AC18 (H2A clustered histone 18)
- APBA3 (amyloid beta precursor protein binding family A member 3)
- WAS (WASP actin nucleation promoting factor)
- ZNF695 (zinc finger protein 695)
- TAOK1 (TAO kinase 1)
- BTBD7 (BTB domain containing 7)
- DENND2A (DENN domain containing 2A)
- STRN (striatin)
- PDE4DIP (phosphodiesterase 4D interacting protein)
- CDK13 (cyclin dependent kinase 13)
- DCAF11 (DDB1 and CUL4 associated factor 11)
- HOOK1 (hook microtubule tethering protein 1)
- TRA2A (transformer 2 alpha homolog)
- ALPG (alkaline phosphatase, germ cell)
- NUP50 (nucleoporin 50)
- TENT5C (terminal nucleotidyltransferase 5C)
- ZFP64 (ZFP64 zinc finger protein)
- SIGLEC6 (sialic acid binding Ig like lectin 6)
- ZFP36L2 (ZFP36 like 2 zinc finger CCCH-type)
- HCFC1 (host cell factor C1)
- ATF7IP (activating transcription factor 7 interacting protein)
- IFT70A (intraflagellar transport 70A)
- TFDP3 (transcription factor Dp family member 3)
- MYOF (myoferlin)
- GAL3ST4 (galactose-3-O-sulfotransferase 4)
- SATB2 (SATB homeobox 2)
- TMEM63A (transmembrane protein 63A)
- PTPRU (protein tyrosine phosphatase receptor type U)
- TMEM231 (transmembrane protein 231)
- CRYBG2 (crystallin beta-gamma domain containing 2)
- PTPRF (protein tyrosine phosphatase receptor type F)
- ERN2 (endoplasmic reticulum to nucleus signaling 2)
- PLEKHF1 (pleckstrin homology and FYVE domain containing 1)
- MYO1D (myosin ID)
- FGF1 (fibroblast growth factor 1)
- XYLT2 (xylosyltransferase 2)
- LRRC15 (leucine rich repeat containing 15)
- VPS33A (VPS33A core subunit of CORVET and HOPS complexes)
- HOXB5 (homeobox B5)
- LAT2 (linker for activation of T cells family member 2)
- GRM8 (glutamate metabotropic receptor 8)
- VPS37A (VPS37A subunit of ESCRT-I)
- VPS9D1 (VPS9 domain containing 1)
- DCHS2 (dachsous cadherin-related 2)
- ZBTB14 (zinc finger and BTB domain containing 14)
- DNAJB5 (DnaJ heat shock protein family (Hsp40) member B5)
- REPS1 (RALBP1 associated Eps domain containing 1)
- DHODH (dihydroorotate dehydrogenase (quinone))
- EDC3 (enhancer of mRNA decapping 3)
- NFKB2 (nuclear factor kappa B subunit 2)
- PROSER1 (proline and serine rich 1)
- LRP1 (LDL receptor related protein 1)
- SUN1 (Sad1 and UNC84 domain containing 1)
- ZC3H7B (zinc finger CCCH-type containing 7B)
- TLN2 (talin 2)
- CA9 (carbonic anhydrase 9)
- ZNF268 (zinc finger protein 268)
- CREB3L1 (cAMP responsive element binding protein 3 like 1)
- ERMAP (erythroblast membrane associated protein (Scianna blood group))
- ZSCAN32 (zinc finger and SCAN domain containing 32)
- INF2 (inverted formin 2)
- LLPH (LLP homolog, long-term synaptic facilitation factor)
- RUNX1-IT1 (RUNX1 intronic transcript 1)
- NAB2 (NGFI-A binding protein 2)
- EGLN2 (egl-9 family hypoxia inducible factor 2)
- CYP2J2 (cytochrome P450 family 2 subfamily J member 2)
- TEDC2 (tubulin epsilon and delta complex 2)
- TTC39A (tetratricopeptide repeat domain 39A)
- YIF1B (Yip1 interacting factor homolog B, membrane trafficking protein)
- ITGA2B (integrin subunit alpha 2b)
- GRTP1 (growth hormone regulated TBC protein 1)
- URB1 (URB1 ribosome biogenesis factor)
- PCYT1B (phosphate cytidylyltransferase 1B, choline)
- KLHL22 (kelch like family member 22)
- KRT8P12 (keratin 8 pseudogene 12)
- REG1A (regenerating family member 1 alpha)
- MMP14 (matrix metallopeptidase 14)
- CCNO (cyclin O)
- RBBP9 (RB binding protein 9, serine hydrolase)
- OSBPL10 (oxysterol binding protein like 10)
- ACKR5 (atypical chemokine receptor 5)
- CA5B (carbonic anhydrase 5B)
- MYO1F (myosin IF)
- C1S (complement C1s)
- GTF2H2B (general transcription factor IIH subunit 2B (pseudogene))
- RAB11FIP3 (RAB11 family interacting protein 3)
- WSB1 (WD repeat and SOCS box containing 1)
- PLEKHM2 (pleckstrin homology and RUN domain containing M2)
- LARP7 (La ribonucleoprotein 7, transcriptional regulator)
- TOM1 (target of myb1 membrane trafficking protein)
- RARG (retinoic acid receptor gamma)
- HIPK3 (homeodomain interacting protein kinase 3)
- RABGAP1 (RAB GTPase activating protein 1)
- ST3GAL4 (ST3 beta-galactoside alpha-2,3-sialyltransferase 4)
- XYLB (xylulokinase)
- BMP8B (bone morphogenetic protein 8b)

Decreased expression (96):
- AAAS (aladin WD repeat nucleoporin)
- ABHD8 (abhydrolase domain containing 8)
- ACAD10 (acyl-CoA dehydrogenase family member 10)
- ACADSB (acyl-CoA dehydrogenase short/branched chain)
- ALS2CL (ALS2 C-terminal like)
- ASH1L (ASH1 like histone lysine methyltransferase)
- ASPSCR1 (ASPSCR1 tether for SLC2A4, UBX domain containing)
- ATAD5 (ATPase family AAA domain containing 5)
- BEND5 (BEN domain containing 5)
- C1orf159 (chromosome 1 open reading frame 159)
- C6orf47 (chromosome 6 open reading frame 47)
- CCDC198 (coiled-coil domain containing 198)
- CCDC85C (coiled-coil domain containing 85C)
- CCP110 (centriolar coiled-coil protein 110)
- CDADC1 (cytidine and dCMP deaminase domain containing 1)
- CEMIP (cell migration inducing hyaluronidase 1)
- CFAP45 (cilia and flagella associated protein 45)
- CGREF1 (cell growth regulator with EF-hand domain 1)
- CLCN2 (chloride voltage-gated channel 2)
- CLCN6 (Cl-/H+ antiporter 6)
- CNKSR1 (connector enhancer of kinase suppressor of Ras 1)
- CPED1 (cadherin like and PC-esterase domain containing 1)
- CSF1R (colony stimulating factor 1 receptor)
- DCLRE1B (DNA cross-link repair 1B)
- DNAL4 (dynein axonemal light chain 4)
- EDIL3 (EGF like and discoidin domains 3)
- EGF (epidermal growth factor)
- FAM186A (family with sequence similarity 186 member A)
- FANCC (FA complementation group C)
- FMO4 (flavin containing dimethylaniline monoxygenase 4)
- GIT1 (GIT ArfGAP 1)
- GPRIN2 (G protein regulated inducer of neurite outgrowth 2)
- H2AC13 (H2A clustered histone 13)
- H3C3 (H3 clustered histone 3)
- HINFP (histone H4 transcription factor)
- HOXA4 (homeobox A4)
- HOXC10 (homeobox C10)
- IFNA2 (interferon alpha 2)
- IKZF5 (IKAROS family zinc finger 5)
- IL22 (interleukin 22)
- LAX1 (lymphocyte transmembrane adaptor 1)
- LIN7B (lin-7 cell polarity scaffold B)
- LRP5L (LDL receptor related protein 5 like (pseudogene))
- LRRK1 (leucine rich repeat kinase 1)
- MAST3 (microtubule associated serine/threonine kinase 3)
- MCC (MCC regulator of Wnt signaling pathway)
- MFHAS1 (multifunctional ROCO family signaling regulator 1)
- MRPS18C (mitochondrial ribosomal protein S18C)
- MTHFSD (methenyltetrahydrofolate synthetase domain containing)
- MXRA8 (matrix remodeling associated 8)
- MYH15 (myosin heavy chain 15)
- NACA2 (nascent polypeptide associated complex subunit alpha 2)
- NFIX (nuclear factor I X)
- NIPAL2 (NIPA like domain containing 2)
- NME3 (NME/NM23 nucleoside diphosphate kinase 3)
- NT5M (5',3'-nucleotidase, mitochondrial)
- NTF3 (neurotrophin 3)
- OR1G1 (olfactory receptor family 1 subfamily G member 1)
- OSBP2 (oxysterol binding protein 2)
- OSR2 (odd-skipped related transciption factor 2)
- P2RX5 (purinergic receptor P2X 5)
- PDE6C (phosphodiesterase 6C)
- PDK4 (pyruvate dehydrogenase kinase 4)
- PHF14 (PHD finger protein 14)
- PLAAT4 (phospholipase A and acyltransferase 4)
- PRICKLE3 (prickle planar cell polarity protein 3)
- QSER1 (glutamine and serine rich 1)
- RAB3A (RAB3A, member RAS oncogene family)
- RELB (RELB proto-oncogene, NF-kB subunit)
- RGS17 (regulator of G protein signaling 17)
- RNF2 (ring finger protein 2)
- RPL13P5 (ribosomal protein L13 pseudogene 5)
- RSPH14 (radial spoke head 14 homolog)
- SCGB2A2 (secretoglobin family 2A member 2)
- SCUBE3 (signal peptide, CUB domain and EGF like domain containing 3)
- SDC3 (syndecan 3)
- SEMA4D (semaphorin 4D)
- SENP7 (SUMO specific peptidase 7)
- SIRAL2 (SIR2 antiphage like 2)
- SLC35F6 (solute carrier family 35 member F6)
- SMPDL3B (sphingomyelin phosphodiesterase acid like 3B)
- SPTBN2 (spectrin beta, non-erythrocytic 2)
- SRD5A3 (steroid 5 alpha-reductase 3)
- STEAP4 (STEAP4 metalloreductase)
- SULT1B1 (sulfotransferase family 1B member 1)
- TMEM132A (transmembrane protein 132A)
- TMEM51 (transmembrane protein 51)
- USP19 (ubiquitin specific peptidase 19)
- USP27X (ubiquitin specific peptidase 27 X-linked)
- VWA1 (von Willebrand factor A domain containing 1)
- YPEL1 (yippee like 1)
- ZBTB33 (zinc finger and BTB domain containing 33)
- ZBTB6 (zinc finger and BTB domain containing 6)
- ZNF177 (zinc finger protein 177)
- ZNF225 (zinc finger protein 225)
- ZNF93 (zinc finger protein 93)

Gene list: cyclizine-5100
